Organism: Homo sapiens
Source: Harmonizome dataset CM4AI KOLF21J CRISPRi Gene Perturbation Atlas
Set type: gene perturbation
Association: gene-gene perturbation associations by differential expression of gene A following perturbation of gene B
Measurement: gene expression by RNA-seq

Increased expression (275):
UFSP1, APOA1, MYO18B, NYX, ZNF98, MOG, NFAM1, DUSP8, C1orf146, LOC390937, FAM50B, TUBB1, PXT1, OPN1SW, CLEC6A, PGAM2, FNDC8, SLC34A2, FCAR, TOMM20L, SPMAP2L, SEZ6L, FGF4, LY6G6C, NOL3,
NRAP, OVOL3, CNR2, CSTL1, AOC2, NTSR1, DUSP29, MUC1, PCDHB9, AGTR1, CELA3B, CX3CL1, INHBB, TNFRSF13B, LRRD1, SLC6A4, UCN, SLC5A7, FAM167A, CD1D, SMAP1, PPBP, ENPP6, TCHH, WDR90,
MROH6, DLX4, PRSS36, TRPC5OS, VCX, CPLX1, ANXA8, TIE1, EMCN, PSCA, SLC28A3, RRAD, AFM, C8orf48, SLC30A2, CIITA, GPR26, SLC39A5, GSG1, C3orf22, UBA7, ACRBP, OR9H1, C2orf72, PLCZ1,
ADRB3, GC, ZNF441, IMPG2, BST1, SOAT2, CES1, GDF9, C6, LTB4R2, AVPR1A, NCBP2AS2, CIMIP2B, SPMIP10, CCDC92B, H3C14, CFAP73, GLYATL1B, CLEC20A, DEFB131B, TERB1, JAML, MYOCOS, C9, BARX2,
RASAL3, FPR2, SCARA5, SYCP2, SPAG16, PIGR, CFHR3, TPBGL, TPRN, LAPTM5, FAM90A26, HMGCLL1, OR2A7, IZUMO4, MTNR1B, MIA, REC114, GDF10, TACSTD2, CXCL16, SLC22A25, OR8D4, AGT, THPO, VIT,
ARL5C, UPK3A, LAMP5, LRRC43, MRLN, DNAH10, LCNL1, CEBPA, KCNS1, CTAGE9, CYP2A6, ZNF626, RPA4, SMIM22, KRT17, MLC1, KCNJ10, FGF16, ALOX15B, FZD1, CALML5, TSPAN32, HCAR1, CHRFAM7A, PSKH2,
DRD3, SERPINA6, C1orf105, NAT2, GPR150, SERPINB2, KCNA7, IL21, LRRN4, TEX29, STRC, TMPPE, LYPD5, SOSTDC1, LYL1, KISS1, ITGAD, CATIP, OCM, SCNN1B, DLX2, INCA1, CTSS, SLC36A3, TSKS,
TCN1, GRM6, PPP1R3G, NRSN1, HIGD1C, PF4V1, ZC2HC1B, KCNK18, LPA, KCNK15, TMEM215, SPDEF, FOXP3, WAS, CCDC89, BTBD19, CYSRT1, SLC28A1, ANGPTL3, EID3, CA3, SLC12A5, SGK2, IQCC, KIAA1671,
CTPS2, HTR3A, EMC3, NBPF15, AMD1, ADSS2, HMG20A, TTI2, TNFRSF25, PINX1, CSMD3, GRIP1, SLC22A31, KIF4A, STIM2, TRAPPC12, RNF111, ARFIP2, HENMT1, TCEA3, SKAP1, ZNF296, ADAMTS14, SERPINA5, COX5B,
PPRC1, MPP2, GSE1, STXBP5, VRK2, MATN4, AK8, ADAMTS19, P4HTM, GNE, CRAMP1, EXOC1, CXCL3, CBFB, MTMR2, SAAL1, WDR44, FUBP3, LARP1B, CPSF6, ZNF8, ACLY, ATF7, KCNMB2, USP9X,
FLT1, NHLRC2, CBX2, SHQ1, ALG12, TRAPPC10, ANKMY1, ZNF100, VPS13D, TMCO6, WDFY1, GAR1, MAP2K3, MAIP1, EID2, ERCC5, PRKRA, KIF7, CACFD1, SPICP3, CCDC167, SLC6A11, WBP2, B3GAT1, HSPA4L

Decreased expression (124):
- PTCH2 (patched 2)
- HBEGF (heparin binding EGF like growth factor)
- CCDC33 (coiled-coil domain containing 33)
- METRNL (meteorin like, glial cell differentiation regulator)
- PIGX (phosphatidylinositol glycan anchor biosynthesis class X)
- DNAJB7 (DnaJ heat shock protein family (Hsp40) member B7)
- FNDC5 (fibronectin type III domain containing 5)
- FAM156A (family with sequence similarity 156 member A)
- NME5 (NME/NM23 family member 5)
- NXPH4 (neurexophilin 4)
- SLC16A13 (solute carrier family 16 member 13)
- FLI1 (Fli-1 proto-oncogene, ETS transcription factor)
- ZSCAN20 (zinc finger and SCAN domain containing 20)
- CCDC88B (coiled-coil and HOOK domain protein 88B)
- IL17D (interleukin 17D)
- IFI16 (interferon gamma inducible protein 16)
- ZNF343 (zinc finger protein 343)
- HMX2 (H6 family homeobox 2)
- WBP2NL (WBP2 N-terminal like)
- TICAM1 (TIR domain containing adaptor molecule 1)
- LAIR1 (leukocyte associated immunoglobulin like receptor 1)
- DNAI2 (dynein axonemal intermediate chain 2)
- FMO3 (flavin containing dimethylaniline monoxygenase 3)
- H4C14 (H4 clustered histone 14)
- BHLHE41 (basic helix-loop-helix family member e41)
- SHISAL2A (shisa like 2A)
- SLC17A7 (solute carrier family 17 member 7)
- DRC1 (dynein regulatory complex subunit 1)
- HJV (hemojuvelin BMP co-receptor)
- SEMA4F (ssemaphorin 4F)
- ANKRD42-DT (ANKRD42 divergent transcript)
- BCL2L10 (BCL2 like 10)
- CD70 (CD70 molecule)
- CHRNA4 (cholinergic receptor nicotinic alpha 4 subunit)
- FCGR2A (Fc gamma receptor IIa)
- COL6A3 (collagen type VI alpha 3 chain)
- PYROXD2 (pyridine nucleotide-disulphide oxidoreductase domain 2)
- MYL10 (myosin light chain 10)
- ABCA9 (ATP binding cassette subfamily A member 9)
- DAPL1 (death associated protein like 1)
- NDST3 (N-deacetylase and N-sulfotransferase 3)
- CADPS2 (calcium dependent secretion activator 2)
- NPHP1 (nephrocystin 1)
- ASL (argininosuccinate lyase)
- APBA3 (amyloid beta precursor protein binding family A member 3)
- ZNF777 (zinc finger protein 777)
- ADGRB2 (adhesion G protein-coupled receptor B2)
- PDIA4 (protein disulfide isomerase family A member 4)
- NEXN (nexilin F-actin binding protein)
- MKRN2 (makorin ring finger protein 2)
- TRIM2 (tripartite motif containing 2)
- CPAMD8 (C3 and PZP like alpha-2-macroglobulin domain containing 8)
- PTAFR (platelet activating factor receptor)
- EPHA2 (EPH receptor A2)
- UBAP1L (ubiquitin associated protein 1 like)
- POLI (DNA polymerase iota)
- PLEKHO2 (pleckstrin homology domain containing O2)
- KEL (Kell metallo-endopeptidase (Kell blood group))
- KCNIP2 (potassium voltage-gated channel interacting protein 2)
- TMEM209 (transmembrane protein 209)
- BCL7A (BAF chromatin remodeling complex subunit BCL7A)
- MTG2 (mitochondrial ribosome associated GTPase 2)
- MPV17 (mitochondrial inner membrane protein MPV17)
- EBNA1BP2 (EBNA1 binding protein 2)
- NOSTRIN (nitric oxide synthase trafficking)
- CDH7 (cadherin 7)
- ERICH5 (glutamate rich 5)
- CHP2 (calcineurin like EF-hand protein 2)
- BKGD (beta-keto-L-gulonate decarboxylase)
- TEDC1 (tubulin epsilon and delta complex 1)
- NHERF1 (NHERF family PDZ scaffold protein 1)
- FLOT2 (flotillin 2)
- NCOA4 (nuclear receptor coactivator 4)
- PLAC8L1 (PLAC8 like 1)
- WDR83 (WD repeat domain 83)
- DYNLT1 (dynein light chain Tctex-type 1)
- QRFPR (pyroglutamylated RFamide peptide receptor)
- SDHAF3 (succinate dehydrogenase complex assembly factor 3)
- PTPRD (protein tyrosine phosphatase receptor type D)
- CCDC90B (coiled-coil domain containing 90B)
- SFRP2 (secreted frizzled related protein 2)
- XTBD1 (XRN2 binding domain containing 1)
- COL13A1 (collagen type XIII alpha 1 chain)
- YIPF4 (Yip1 domain family member 4)
- CUL4B (cullin 4B)
- WWC3 (WWC family member 3)
- MICU2 (mitochondrial calcium uptake 2)
- TBC1D13 (TBC1 domain family member 13)
- H2BC26 (H2B clustered histone 26)
- VAMP7 (vesicle associated membrane protein 7)
- NR3C2 (nuclear receptor subfamily 3 group C member 2)
- CNTNAP5 (contactin associated protein family member 5)
- LYPD3 (LY6/PLAUR domain containing 3)
- MAP2K2 (mitogen-activated protein kinase kinase 2)
- UFM1 (ubiquitin fold modifier 1)
- C12orf56 (chromosome 12 open reading frame 56)
- ZNF79 (zinc finger protein 79)
- PTPN11 (protein tyrosine phosphatase non-receptor type 11)
- PDK2 (pyruvate dehydrogenase kinase 2)
- PEX5L (peroxisomal biogenesis factor 5 like)
- HERC5 (HECT and RLD domain containing E3 ubiquitin protein ligase 5)
- PIM3 (Pim-3 proto-oncogene, serine/threonine kinase)
- ZNF224 (zinc finger protein 224)
- TUBA4A (tubulin alpha 4a)
- DERL3 (derlin 3)
- LEPROT (leptin receptor overlapping transcript)
- SMC1A (structural maintenance of chromosomes 1A)
- MPP3 (MAGUK p55 scaffold protein 3)
- NKIRAS1 (NFKB inhibitor interacting Ras like 1)
- TMEM143 (transmembrane protein 143)
- TRAM1 (translocation associated membrane protein 1)
- DNAJA4 (DnaJ heat shock protein family (Hsp40) member A4)
- PVR (PVR cell adhesion molecule)
- YTHDF3 (YTH N6-methyladenosine RNA binding protein F3)
- ACADM (acyl-CoA dehydrogenase medium chain)
- TRMT10C (tRNA methyltransferase 10C, mitochondrial RNase P subunit)
- DMKN (dermokine)
- R3HCC1 (R3H domain and coiled-coil containing 1)
- TUNAR (transmembrane neural differentiation associated intracellular calcium regulator)
- PHPT1 (phosphohistidine phosphatase 1)
- L3MBTL3 (L3MBTL histone methyl-lysine binding protein 3)
- BAZ2B (bromodomain adjacent to zinc finger domain 2B)
- KICS2 (KICSTOR subunit 2)
- VEGFC (vascular endothelial growth factor C)

Gene list: PLIN2
perilipin 2. The protein encoded by this gene belongs to the perilipin family, members of which coat intracellular lipid storage droplets. This protein is associated with the lipid globule surface membrane material, and maybe involved in development and maintenance of adipose tissue. However, it is not restricted to adipocytes as previously thought, but is found in a wide range of cultured cell lines, including fibroblasts, endothelial and epithelial cells, and tissues, such as lactating mammary gland, adrenal cortex, Sertoli and Leydig cells, and hepatocytes in alcoholic liver cirrhosis, suggesting that it may serve as a marker of lipid accumulation in diverse cell types and diseases. Alternatively spliced transcript variants have been found for this gene. [provided by RefSeq, Mar 2011] (NCBI Entrez Gene Database, 123)
